# Genes Up-Regulated In HD Fibroblasts Treated With ZFP-A Vs Control GSE127820

Organism: Homo sapiens
Source: Enrichr library HDSigDB Human 2021
Set type: gene signatures collected for Huntington's disease research
Resource: https://www.hdinhd.org/

Genes (17):
SPPL3 NADK2 BBS5 CTNNA2 KLHL41 SULF1 PAPPA POSTN MEX3B DPP4 RAB23 YPEL3 DTWD1 PCDH15 KCNJ15 GALNT15 LMCD1

Study: GSE127820
